Gene list: CRCGN011_HEPG2_24H:E20
Species: Homo sapiens
Database: Harmonizome dataset Carcinogenome Chemical Perturbation Carcinogenicity Signatures
Description: n-nitrosodiethylamine 20.1 um perturbation at 24 h in HEPG2 (Carcinogenome)
Set type: small molecule perturbation
Association: gene-small molecule perturbation associations by differential expression of gene following small molecule perturbation
Measurement: gene expression by L1000 assay

Increased expression (49):
- CIAO3 (cytosolic iron-sulfur assembly component 3)
- GFOD1 (Gfo/Idh/MocA-like oxidoreductase domain containing 1)
- MYLK (myosin light chain kinase)
- MCOLN1 (mucolipin TRP cation channel 1)
- ABCC5 (ATP binding cassette subfamily C member 5)
- LAGE3 (L antigen family member 3)
- CARMIL1 (capping protein regulator and myosin 1 linker 1)
- TAC4 (tachykinin precursor 4)
- P4HTM (prolyl 4-hydroxylase, transmembrane)
- NMU (neuromedin U)
- SSBP2 (single stranded DNA binding protein 2)
- BLMH (bleomycin hydrolase)
- ZNF589 (zinc finger protein 589)
- DENND2D (DENN domain containing 2D)
- DOK7 (docking protein 7)
- CEP57 (centrosomal protein 57)
- HPS4 (HPS4 biogenesis of lysosomal organelles complex 3 subunit 2)
- SKIC8 (SKI8 subunit of superkiller complex)
- FGF4 (fibroblast growth factor 4)
- EPHA3 (EPH receptor A3)
- PPIP5K1 (diphosphoinositol pentakisphosphate kinase 1)
- DDX49 (DEAD-box helicase 49)
- ARHGEF18 (Rho/Rac guanine nucleotide exchange factor 18)
- ITIH3 (inter-alpha-trypsin inhibitor heavy chain 3)
- BTK (Bruton tyrosine kinase)
- PSMC3 (proteasome 26S subunit, ATPase 3)
- TLR4 (toll like receptor 4)
- TRAK2 (trafficking kinesin protein 2)
- TRAPPC14 (trafficking protein particle complex subunit 14)
- TCL1B (TCL1 family AKT coactivator B)
- DOCK2 (dedicator of cytokinesis 2)
- NALF1 (NALCN channel auxiliary factor 1)
- BMP4 (bone morphogenetic protein 4)
- CRMP1 (collapsin response mediator protein 1)
- POLDIP2 (DNA polymerase delta interacting protein 2)
- PCDHGA5 (protocadherin gamma subfamily A, 5)
- HTRA2 (HtrA serine peptidase 2)
- RMDN1 (regulator of microtubule dynamics 1)
- FHIT (fragile histidine triad diadenosine triphosphatase)
- DECR2 (2,4-dienoyl-CoA reductase 2)
- RHOT2 (ras homolog family member T2)
- BCR (BCR activator of RhoGEF and GTPase)
- CTC1 (CST telomere replication complex component 1)
- DPPA4 (developmental pluripotency associated 4)
- F13A1 (coagulation factor XIII A chain)
- ECSIT (ECSIT signaling integrator)
- CDK5RAP1 (CDK5RAP1 mitochondrial tRNA methylthiotransferase)
- SFXN1 (sideroflexin 1)
- EVL (Enah/Vasp-like)

Decreased expression (33):
HACD3, SLC7A5, IARS2, ST6GALNAC2, ISOC1, ADI1, PLK1, CCNB2, ITGB1BP1, PCNA, ITFG1, CD320, GNAS, ATP6V1D, PTPRK, RFC2, PRPF4, STAT1, ELF4, TLCD3A, TNS3, TBKBP1, LGALS1, NFATC3, SPOUT1,
HRAS, PTDSS2, S100A4, DBR1, PARP12, MXRA7, CYBA, COPB1
